# LJP008 MCF7 24H-GSK-1059615-0.12

Organism: Homo sapiens
Source: Enrichr library LINCS L1000 Chem Pert
Set type: genes differentially expressed after treatment with a drug or compound
Resource: https://clue.io/

Up-regulated or higher (41):
ADIRF AKR7A2 APPBP2 AQP3 ASS1 CAMK2N1 CCNG2 COPS7A CXCL14 CXCL9 DDX17 EIF1AX EPS8 F3 GREM1 IFI27 IFITM1 IGF1R KRT17 LXN MAP4K4 MMP7 MYC NDRG1 OLFM1
PPBP RAP2A S100A2 SERPINB3 SERPINB5 SHB SLC6A14 TCFL5 TMT1A TNFRSF11B TRIM29 TSPAN4 TXNIP VAMP1 VGLL4 ZMYM2

Down-regulated or lower (27):
LTF, TYMS, RGS1, GCLM, NAT1, AGT, MAGEA6, RRS1, MAGEA12, TPD52, DLK1, ME1, DHCR7, HOXB2, PIR, CAPN2, S100A7, EREG, RCAN1, TPPP3, PGC, KAZN, MAGEA3, NFE2L2, ZSCAN18,
ALDH3A2, RBP1
